Set: BRD-K57169635_dacomitinib_HCC515_24_h_1.11_um
Species: Homo sapiens
Database: Harmonizome dataset LINCS L1000 CMAP Signatures of Differentially Expressed Genes for Small Molecules
Set type: small molecule perturbation
Association: gene-small molecule associations by differential expression of gene following small molecule perturbation
Measurement: gene expression by L1000 assay

Increased expression (68):
- QPRT (quinolinate phosphoribosyltransferase)
- GPX2 (glutathione peroxidase 2)
- LGR5 (leucine rich repeat containing G protein-coupled receptor 5)
- APOD (apolipoprotein D)
- LY75 (lymphocyte antigen 75)
- ANXA4 (annexin A4)
- CTSB (cathepsin B)
- PSAP (prosaposin)
- SERPINA1 (serpin family A member 1)
- SLPI (secretory leukocyte peptidase inhibitor)
- TNFAIP2 (TNF alpha induced protein 2)
- BAD (BCL2 associated agonist of cell death)
- MMP12 (matrix metallopeptidase 12)
- PERP (p53 apoptosis effector related to PMP22)
- STC2 (stanniocalcin 2)
- TKT (transketolase)
- NUPR1 (nuclear protein 1, transcriptional regulator)
- VAT1 (vesicle amine transport 1)
- CLDN10 (claudin 10)
- TNNC1 (troponin C1, slow skeletal and cardiac type)
- ESR1 (estrogen receptor 1)
- PLCB4 (phospholipase C beta 4)
- SYBU (syntabulin)
- CAPN1 (calpain 1)
- CCDC92 (coiled-coil domain containing 92)
- HLA-DQA1 (major histocompatibility complex, class II, DQ alpha 1)
- MOK (MOK protein kinase)
- PLAAT3 (phospholipase A and acyltransferase 3)
- EPHX1 (epoxide hydrolase 1)
- THAP11 (THAP domain containing 11)
- VTCN1 (V-set domain containing T cell activation inhibitor 1)
- HBB (hemoglobin subunit beta)
- S100P (S100 calcium binding protein P)
- FMO3 (flavin containing dimethylaniline monoxygenase 3)
- CD9 (CD9 molecule)
- ELOB (elongin B)
- TTC39A (tetratricopeptide repeat domain 39A)
- AKR1C1 (aldo-keto reductase family 1 member C1)
- SCGB2A1 (secretoglobin family 2A member 1)
- HOXB2 (homeobox B2)
- CTSD (cathepsin D)
- BST2 (bone marrow stromal cell antigen 2)
- AKR1C2 (aldo-keto reductase family 1 member C2)
- RAB25 (RAB25, member RAS oncogene family)
- CP (ceruloplasmin)
- NQO1 (NAD(P)H quinone dehydrogenase 1)
- FGB (fibrinogen beta chain)
- TPP1 (tripeptidyl peptidase 1)
- UCP2 (uncoupling protein 2)
- FGFR4 (fibroblast growth factor receptor 4)
- C14orf132 (chromosome 14 open reading frame 132)
- PLIN2 (perilipin 2)
- DEFB1 (defensin beta 1)
- FTH1 (ferritin heavy chain 1)
- OPTN (optineurin)
- 1060P11.3
- HMOX1 (heme oxygenase 1)
- CARMIL1 (capping protein regulator and myosin 1 linker 1)
- WFDC2 (WAP four-disulfide core domain 2)
- AKR1C3 (aldo-keto reductase family 1 member C3)
- P4HTM (prolyl 4-hydroxylase, transmembrane)
- GPNMB (glycoprotein nmb)
- FBLN1 (fibulin 1)
- MUC1 (mucin 1, cell surface associated)
- AGR2 (anterior gradient 2, protein disulphide isomerase family member)
- SYT1 (synaptotagmin 1)
- UGDH (UDP-glucose 6-dehydrogenase)
- MEIS1 (Meis homeobox 1)

Decreased expression (50):
- ACP3 (acid phosphatase 3)
- ARL4A (ARF like GTPase 4A)
- ARL4C (ARF like GTPase 4C)
- CALR (calreticulin)
- CDC42 (cell division cycle 42)
- CHIC2 (cysteine rich hydrophobic domain 2)
- COL13A1 (collagen type XIII alpha 1 chain)
- DIRAS3 (DIRAS family GTPase 3)
- DST (dystonin)
- DUSP4 (dual specificity phosphatase 4)
- DUSP6 (dual specificity phosphatase 6)
- EFEMP1 (EGF-like fibulin extracellular matrix protein 1)
- ENC1 (ectodermal-neural cortex 1)
- ETV5 (ETS variant transcription factor 5)
- EZH2 (enhancer of zeste 2 polycomb repressive complex 2 subunit)
- FST (follistatin)
- HBEGF (heparin binding EGF like growth factor)
- HES1 (hes family bHLH transcription factor 1)
- HEY1 (hes related family bHLH transcription factor with YRPW motif 1)
- HLA-DQB1 (major histocompatibility complex, class II, DQ beta 1)
- IER3 (immediate early response 3)
- IFRD2 (interferon related developmental regulator 2)
- IL13RA2 (interleukin 13 receptor subunit alpha 2)
- INHBA (inhibin subunit beta A)
- MCM2 (minichromosome maintenance complex component 2)
- MCM6 (minichromosome maintenance complex component 6)
- MT1E (metallothionein 1E)
- MT1F (metallothionein 1F)
- MT1G (metallothionein 1G)
- MT1H (metallothionein 1H)
- MT1HL1 (metallothionein 1H like 1)
- MT1X (metallothionein 1X)
- MT2A (metallothionein 2A)
- MYCBP (MYC binding protein)
- NFIB (nuclear factor I B)
- NT5E (5'-nucleotidase ecto)
- P3H2 (prolyl 3-hydroxylase 2)
- PDE4B (phosphodiesterase 4B)
- PHLDA1 (pleckstrin homology like domain family A member 1)
- PHLDA2 (pleckstrin homology like domain family A member 2)
- PLA2G2A (phospholipase A2 group IIA)
- PLAT (plasminogen activator, tissue type)
- PTHLH (parathyroid hormone like hormone)
- PTPRN2 (protein tyrosine phosphatase receptor type N2)
- RAD51C (RAD51 paralog C)
- SLC16A3 (solute carrier family 16 member 3)
- SOX9 (SRY-box transcription factor 9)
- STC1 (stanniocalcin 1)
- TGFB1 (transforming growth factor beta 1)
- YRDC (yrdC N6-threonylcarbamoyltransferase domain containing)
